BRD-K83670234_-666_HEPG2_6.0_h_10.0_um
Homo sapiens, Harmonizome dataset LINCS L1000 CMAP Signatures of Differentially Expressed Genes for Small Molecules

Set type: small molecule perturbation
Association: gene-small molecule associations by differential expression of gene following small molecule perturbation
Measurement: gene expression by L1000 assay

Increased expression (116):
- 1060P11.3
- ACKR3 (atypical chemokine receptor 3)
- ADD3 (adducin 3)
- ADGRF5 (adhesion G protein-coupled receptor F5)
- AEBP1 (AE binding protein 1)
- AIDA (axin interactor, dorsalization associated)
- ALOX5 (arachidonate 5-lipoxygenase)
- ANGPTL2 (angiopoietin like 2)
- AQP1 (aquaporin 1 (Colton blood group))
- ARL4C (ARF like GTPase 4C)
- ASPN (asporin)
- BEX4 (brain expressed X-linked 4)
- BHLHE41 (basic helix-loop-helix family member e41)
- CA4 (carbonic anhydrase 4)
- CAV1 (caveolin 1)
- CCN5 (cellular communication network factor 5)
- CD163 (CD163 molecule)
- CD24 (CD24 molecule)
- CD47 (CD47 molecule)
- CD9 (CD9 molecule)
- CD93 (CD93 molecule)
- CDH1 (cadherin 1)
- CEACAM7 (CEA cell adhesion molecule 7)
- CEP15 (centrosomal protein 15)
- CEP70 (centrosomal protein 70)
- CFH (complement factor H)
- CHI3L1 (chitinase 3 like 1)
- COL11A1 (collagen type XI alpha 1 chain)
- COL3A1 (collagen type III alpha 1 chain)
- COXFA4L2 (cytochrome c oxidase hypoxia associated subunit FA4L2)
- CXCL10 (C-X-C motif chemokine ligand 10)
- CYP4B1 (cytochrome P450 family 4 subfamily B member 1)
- DENND1B (DENN domain containing 1B)
- DKK3 (dickkopf Wnt signaling pathway inhibitor 3)
- DPYSL3 (dihydropyrimidinase like 3)
- EFEMP1 (EGF-like fibulin extracellular matrix protein 1)
- EGFL6 (EGF like domain multiple 6)
- EGLN3 (egl-9 family hypoxia inducible factor 3)
- EID1 (EP300 interacting inhibitor of differentiation 1)
- EMP1 (epithelial membrane protein 1)
- ENO1 (enolase 1)
- ESM1 (endothelial cell specific molecule 1)
- ESRP1 (epithelial splicing regulatory protein 1)
- EXPH5 (exophilin 5)
- FLT1 (fms related receptor tyrosine kinase 1)
- GDE1 (glycerophosphodiester phosphodiesterase 1)
- GJA1 (gap junction protein alpha 1)
- GNG10 (G protein subunit gamma 10)
- GPM6A (glycoprotein M6A)
- GSTA1 (glutathione S-transferase alpha 1)
- GULP1 (GULP PTB domain containing engulfment adaptor 1)
- H1-2 (H1.2 linker histone, cluster member)
- H2AC6 (H2A clustered histone 6)
- H2BC5 (H2B clustered histone 5)
- HDGFL3 (HDGF like 3)
- HLA-DQA1 (major histocompatibility complex, class II, DQ alpha 1)
- HLA-DQB1 (major histocompatibility complex, class II, DQ beta 1)
- HPGD (15-hydroxyprostaglandin dehydrogenase)
- IFT57 (intraflagellar transport 57)
- IGFBP5 (insulin like growth factor binding protein 5)
- ITGA4 (integrin subunit alpha 4)
- ITM2A (integral membrane protein 2A)
- KCNS3 (potassium voltage-gated channel modifier subfamily S member 3)
- KDR (kinase insert domain receptor)
- LDOC1 (LDOC1 regulator of NFKB signaling)
- LRRC17 (leucine rich repeat containing 17)
- LTBP1 (latent transforming growth factor beta binding protein 1)
- LY96 (lymphocyte antigen 96)
- MARCO (macrophage receptor with collagenous structure)
- MECOM (MDS1 and EVI1 complex locus)
- MEF2C (myocyte enhancer factor 2C)
- MYOF (myoferlin)
- NEBL (nebulette)
- NUPR1 (nuclear protein 1, transcriptional regulator)
- P3H2 (prolyl 3-hydroxylase 2)
- PCK1 (phosphoenolpyruvate carboxykinase 1)
- PECAM1 (platelet and endothelial cell adhesion molecule 1)
- PGK1 (phosphoglycerate kinase 1)
- PLA2G2A (phospholipase A2 group IIA)
- PLVAP (plasmalemma vesicle associated protein)
- PODXL (podocalyxin like)
- POLR2E (RNA polymerase II, I and III subunit E)
- PRKAR2B (protein kinase cAMP-dependent type II regulatory subunit beta)
- PRKCI (protein kinase C iota)
- PSMD2 (proteasome 26S subunit ubiquitin receptor, non-ATPase 2)
- PTGER4 (prostaglandin E receptor 4)
- RAPGEF5 (Rap guanine nucleotide exchange factor 5)
- RARRES2 (retinoic acid receptor responder 2)
- RGCC (regulator of cell cycle)
- RLN1 (relaxin 1)
- RPS6KA2 (ribosomal protein S6 kinase A2)
- S100A8 (S100 calcium binding protein A8)
- SCGB1D2 (secretoglobin family 1D member 2)
- SCN3A (sodium voltage-gated channel alpha subunit 3)
- SCNN1A (sodium channel epithelial 1 subunit alpha)
- SLC14A1 (solute carrier family 14 member 1 (Kidd blood group))
- SNX10 (sorting nexin 10)
- SOX2 (SRY-box transcription factor 2)
- SPARCL1 (SPARC like 1)
- SPINT2 (serine peptidase inhibitor, Kunitz type 2)
- STC1 (stanniocalcin 1)
- SULF1 (sulfatase 1)
- TCF21 (transcription factor 21)
- TCF4 (transcription factor 4)
- THBS2 (thrombospondin 2)
- TIMP3 (TIMP metallopeptidase inhibitor 3)
- TMEM230 (transmembrane protein 230)
- TMEM45A (transmembrane protein 45A)
- TMSB15A (thymosin beta 15A)
- TNNT1 (troponin T1, slow skeletal type)
- TPSAB1 (tryptase alpha/beta 1)
- TPSB2 (tryptase beta 2)
- VTCN1 (V-set domain containing T cell activation inhibitor 1)
- WLS (Wnt ligand secretion mediator)
- XIST (X inactive specific transcript)
- ZFPM2 (zinc finger protein, FOG family member 2)

Decreased expression (156):
ABCF3 ACBD3 ACTN1 ADNP ADO AKR1B10 ARID4B ARIH1 AURKA BASP1 BLCAP BRCA1 BRD1 BRD3 BRPF1 CCNA2 CCNF CD79A CDCA4 CDKN1A CDKN2AIP CDKN3 CEBPA CEBPB CENPA
CHD1 CKS2 COCH CRIP1 CRK CXCL1 CXCL13 CYP1B1 DDIT4 DKK1 DNAJB1 DUSP14 DYRK1A EHD1 ELF1 ENC1 F5 FOSL1 FOXO1 FOXO3 FSCN1 GABPB1 GABRP GOLGA8A GRWD1
GTF2IRD1 HERPUD1 HEXIM1 HNRNPL HOMER1 HOXC6 HSPA1A HSPA2 HSPA6 HSPA8 HSPH1 ID2 IER5 IGFBP4 IGKV1-5 INPP1 INTS6 IRS2 ISG20L2 JMJD6 KEAP1 KIF2C KRT17 LRIF1 MALT1
MAP3K4 MAPK6 MARCKS MARCKSL1 MDN1 MED13 MET MGA MGAT2 MMD MS4A1 MSH6 MSX1 N4BP2L2 NET1 NUP62 NUP98 PDS5B PHF20 PIK3R1 PLAC8 PLK1 POU2AF1 PPP2R2A PRKCA
PRPF4 PSPC1 PTGDS RABGAP1 RAD9A RBM15 RPL36AL RPS6KA1 RRP1B RUNX3 S100P SCAF8 SIRT1 SLC16A3 SLC22A3 SLC7A1 SLPI SMAD3 SMAD7 SNAPC1 SOX4 SRC STIL STK17A SUV39H1
SYNCRIP TAF1D TBC1D4 TBL1X TBP TCN1 TCP1 TEFM TGFBR2 TGM2 TIMM9 TIPARP TNFRSF10B TOB2 TOP1 TRAF4 TRIM16 TRIM29 TRIM32 TSC22D2 TSKU TSPYL5 TXLNA WAPL WDR82
WEE1 WIPF2 WTAP XBP1 ZMYM2 ZNF410
